Oxaliplatin_NCI-H2122
Homo sapiens, Harmonizome dataset Tahoe Therapeutics Tahoe 100M Perturbation Atlas

Oxaliplatin perturbation in NCI-H2122 cell line (Tahoe Therapeutics)

Set type: drug perturbation
Association: gene-drug perturbation associations by differential expression of gene following drug perturbation
Measurement: gene expression by RNA-seq

Increased expression (100):
KRT17, EGFR, DSCAM, IGF1R, EEF2, MYO5B, MYO1E, BACE2, CD55, LMO7, IFIT2, HSP90B1, MGAT5, KYNU, HIVEP2, AKAP9, HSP90AA1, SEMA3A, MUC16, TXNRD1, ANXA2, SPAG9, DDX60, MCL1, B4GALT5,
RSAD2, LDHA, SMOC1, ARIH1, PPP1R15A, HSP90AB1, DNAJC5, ATXN1, ITGA2, RPL31, HERC4, DOCK4, SRRM2, AKAP13, LAMC2, EIF1, OASL, GRB10, CLIP1, FAT1, EZR, PDE4D, NR3C1, MSN, FOXO3,
TNIP1, CRIM1, KDM6A, NKD1, RPL23, HSPA8, CMIP, SLC7A2, BPTF, PITPNC1, HNRNPC, NIPBL, DYNC1H1, CAMTA1, NFKBIZ, TEAD1, AFF4, GSK3B, ABHD3, HECTD1, IFIH1, ATP2B1, HNRNPA1, NCOA3, MPRIP,
NCOR2, USP9X, RPL35A, RALA, SEMA3C, FMNL2, BRD4, FGF13, RPL15, FRMD4A, RPS13, GPBP1, VEGFA, LAMB3, TJP1, SET, DSTN, ANKRD17, CFLAR, USP53, SIK3, ARID4B, MAFK, RPS25, RABGEF1

Decreased expression (100):
- NAMPT (nicotinamide phosphoribosyltransferase)
- PLOD2 (procollagen-lysine,2-oxoglutarate 5-dioxygenase 2)
- FNDC3B (fibronectin type III domain containing 3B)
- NALF1 (NALCN channel auxiliary factor 1)
- ADGRB3 (adhesion G protein-coupled receptor B3)
- GAPDH (glyceraldehyde-3-phosphate dehydrogenase)
- VIM (vimentin)
- ATP2C2 (ATPase secretory pathway Ca2+ transporting 2)
- CD44 (CD44 molecule (IN blood group))
- MMP1 (matrix metallopeptidase 1)
- MT2A (metallothionein 2A)
- NDRG1 (N-myc downstream regulated 1)
- EXT1 (exostosin glycosyltransferase 1)
- GBE1 (1,4-alpha-glucan branching enzyme 1)
- LOXL2 (lysyl oxidase like 2)
- METTL15 (methyltransferase 15, mitochondrial 12S rRNA N4-cytidine)
- TM4SF1 (transmembrane 4 L six family member 1)
- OGA (O-GlcNAcase)
- PRKCA (protein kinase C alpha)
- SLC5A3 (solute carrier family 5 member 3)
- AK1 (adenylate kinase 1)
- ABI3BP (ABI family member 3 binding protein)
- ITGB1 (integrin subunit beta 1)
- MMAB (metabolism of cobalamin associated B)
- MAN2A1 (mannosidase alpha class 2A member 1)
- BAIAP2L1 (BAR/IMD domain containing adaptor protein 2 like 1)
- MAP4 (microtubule associated protein 4)
- ZSWIM6 (zinc finger SWIM-type containing 6)
- TAS2R14 (taste 2 receptor member 14)
- ESYT2 (extended synaptotagmin 2)
- RASA2 (RAS p21 protein activator 2)
- PDIA3 (protein disulfide isomerase family A member 3)
- SLC24A3 (solute carrier family 24 member 3)
- ASPH (aspartate beta-hydroxylase)
- SEPTIN10 (septin 10)
- CEMIP (cell migration inducing hyaluronidase 1)
- BNIP3 (BCL2 interacting protein 3)
- SIPA1L1 (signal induced proliferation associated 1 like 1)
- ASAP1 (ArfGAP with SH3 domain, ankyrin repeat and PH domain 1)
- AP3B1 (adaptor related protein complex 3 subunit beta 1)
- GLS2 (glutaminase 2)
- JMJD1C (jumonji domain containing 1C)
- KLF6 (KLF transcription factor 6)
- STAU1 (staufen double-stranded RNA binding protein 1)
- ABCG1 (ATP binding cassette subfamily G member 1)
- FTL (ferritin light chain)
- NAP1L1 (nucleosome assembly protein 1 like 1)
- RAB7A (RAB7A, member RAS oncogene family)
- HPCAL1 (hippocalcin like 1)
- ZNF638 (zinc finger protein 638)
- SUPT3H (SPT3 homolog, SAGA and STAGA complex component)
- RPS19 (ribosomal protein S19)
- SEC31A (SEC31 homolog A, COPII component)
- COL6A3 (collagen type VI alpha 3 chain)
- FRMD5 (FERM domain containing 5)
- SHB (SH2 domain containing adaptor protein B)
- MBNL1 (muscleblind like splicing regulator 1)
- RORA (RAR related orphan receptor A)
- PDE3A (phosphodiesterase 3A)
- ZMYND8 (zinc finger MYND-type containing 8)
- STAT1 (signal transducer and activator of transcription 1)
- RBPJ (recombination signal binding protein for immunoglobulin kappa J region)
- FLNB (filamin B)
- FER (FER tyrosine kinase)
- GLIS3 (GLIS family zinc finger 3)
- APP (amyloid beta precursor protein)
- CA12 (carbonic anhydrase 12)
- SERPINE1 (serpin family E member 1)
- KMT2A (lysine methyltransferase 2A)
- C1D (C1D nuclear receptor corepressor)
- GNAS (GNAS complex locus)
- TMEM165 (transmembrane protein 165)
- TBC1D22A (TBC1 domain family member 22A)
- ATP13A3 (ATPase 13A3)
- PKM (pyruvate kinase M1/2)
- NUCKS1 (nuclear casein kinase and cyclin dependent kinase substrate 1)
- ZBTB20 (zinc finger and BTB domain containing 20)
- FAM13A (family with sequence similarity 13 member A)
- CDK17 (cyclin dependent kinase 17)
- BRIP1 (BRCA1 interacting DNA helicase 1)
- MAP4K4 (mitogen-activated protein kinase kinase kinase kinase 4)
- ANKIB1 (ankyrin repeat and IBR domain containing 1)
- RBM47 (RNA binding motif protein 47)
- MAML2 (mastermind like transcriptional coactivator 2)
- ARHGAP26 (Rho GTPase activating protein 26)
- ARHGAP12 (Rho GTPase activating protein 12)
- TENT5A (terminal nucleotidyltransferase 5A)
- ERRFI1 (ERBB receptor feedback inhibitor 1)
- RSF1 (remodeling and spacing factor 1)
- NF1 (neurofibromin 1)
- EHBP1 (EH domain binding protein 1)
- PARP14 (poly(ADP-ribose) polymerase family member 14)
- DHRSX (dehydrogenase/reductase X-linked)
- RPS11 (ribosomal protein S11)
- SLC25A36 (solute carrier family 25 member 36)
- UBE2H (ubiquitin conjugating enzyme E2 H)
- SQSTM1 (sequestosome 1)
- RTN4 (reticulon 4)
- ZFC3H1 (zinc finger C3H1-type containing)
- SMYD3 (SET and MYND domain containing 3)
